Set: Markers Of Posterior Hypothalamic Area In Hypothalamus PMID22996553
Species: Homo sapiens
Database: Enrichr library HDSigDB Human 2021
Study: PMID:22996553
Set type: gene signatures collected for Huntington's disease research
Resource: https://www.hdinhd.org/

Genes (18):
- C1QL3 (complement C1q like 3)
- CALB1 (calbindin 1)
- CARTPT (CART prepropeptide)
- CRHBP (corticotropin releasing hormone binding protein)
- FRMPD1 (FERM and PDZ domain containing 1)
- GNG8 (G protein subunit gamma 8)
- GPR83 (G protein-coupled receptor 83)
- GRM8 (glutamate metabotropic receptor 8)
- HCRT (hypocretin neuropeptide precursor)
- HDC (histidine decarboxylase)
- HSPB3 (heat shock protein family B (small) member 3)
- IGF1 (insulin like growth factor 1)
- LYPD6 (LY6/PLAUR domain containing 6)
- NEB (nebulin)
- PDYN (prodynorphin)
- SHOX2 (SHOX homeobox 2)
- SLC35D3 (solute carrier family 35 member D3)
- SYT6 (synaptotagmin 6)
